# SUGP2

Organism: Homo sapiens
Source: Harmonizome dataset CM4AI KOLF21J CRISPRi Gene Perturbation Atlas
Set type: gene perturbation
Association: gene-gene perturbation associations by differential expression of gene A following perturbation of gene B
Measurement: gene expression by RNA-seq

SURP and G patch domain containing 2. This gene encodes a member of the arginine/serine-rich family of splicing factors. The encoded protein functions in mRNA processing. Alternatively spliced transcript variants have been described. [provided by RefSeq, Feb 2009] (NCBI Entrez Gene Database, 10147)

Increased expression (246):
POSTN, FGF16, CLCF1, HTR1B, SAMD11, ANKRD33, TNS2, NOL3, TAFA3, FAM181B, GPR22, MYOM3, FBLN7, RFTN2, SLC5A11, TSHZ1, OR2AT4, CSDC2, GBA3, TICAM1, FLRT3, MYLK3, PARP15, SHISAL2A, NPIPA5,
RIN1, ANGPTL3, OXER1, CHRDL2, CD34, ZNF804B, LGALS4, GLIPR1L2, HYPK, ATP2B3, MYH13, TFEC, MEIKIN, MPP4, MYL5, CSAG3, CCDC87, FGF3, GATA4, HNF1B, MS4A12, TBX10, GPD1, C15orf62, THEMIS,
PMCH, ICAM1, MYL7, OVCH2, GLRA3, IL12RB1, ZNF467, LYST, EPPIN, MGAM2, SCGB3A1, IL22RA1, OR4F17, NPPC, PI16, FGD2, NR1H4, OR2A5, P2RY2, CD96, FABP9, HRH4, OR56B2, CCR6, LCN12,
DMBX1, SHISA7, MS4A15, TDRD6, ARSI, CD79B, DTX3L, HCRTR2, KCNRG, ADAD2, GYPB, SCNN1G, AXDND1, IL31RA, PAX6, TBX15, FER1L6, MZB1, ABCB4, UTS2B, TEX12, GTF2A1L, CHI3L2, TEKT5, CCL15,
DNAI7, C22orf42, CLEC4G, CLEC4C, CPA2, SMIM38, LAIR1, GBP6, ZAR1, COL9A2, TPPP2, GFRAL, HLA-DQB2, FCER1G, NPM2, ZNF831, C1orf202, PLA2G2A, CFAP97D2, EFCC1, GLYATL1B, MOBP, QRFP, MOG, PLCD4,
GSTT4, OR4D1, H2BC3, AQP3, C11orf96, TAS2R46, TBC1D28, CLCNKA, ALOX5AP, MYPN, PLGLB1, PSORS1C1, CYP2C19, CLCA1, AQP1, ZBED6, GPR37L1, SLC28A1, SYTL4, LY6K, TMEM156, PADI6, ECM1, FITM1, OPRM1,
EDN3, OXGR1, SHOX2, NIM1K, GPR35, ACOX2, TBPL2, BTNL2, ANKRD62, OR1C1, PROC, STX11, GABRD, ASB11, DCTN3, WDR17, BNC1, MCMDC2, PLPP7, A4GALT, TSPYL1, ZBTB2, PECR, CWF19L2, ZNF280B,
PRKAA2, NOPCHAP1, COL8A2, C16orf89, TBCE, NAIP, SAMD13, SYNE4, ATP6AP1, ZNF785, TPPP, PLCL2, HLA-DRA, MTMR6, SCP2, BTBD19, PPFIA1, CYBA, MTX2, PTTG1, ARRB2, LZTS1, UQCRC2, COQ4, TATDN1,
RSAD1, USP44, NDUFB6, HAGH, CPE, RUNDC3B, SOX10, EMILIN2, GSDMA, ABCC3, MMAA, INSYN1, SARAF, SMIM19, KCNH8, PTRH1, SARS2, SIKE1, P3H2, CD164L2, GPM6A, UBE2A, ZDBF2, MRPL42, MPLKIP,
GCLM, ACYP1, PRR16, LMCD1, SRSF9, IDE, CLK4, ALDH3A2, GINM1, GPC5, DMAC2, MANBA, LYRM7, BLOC1S1, PDS5B, ADGRV1, GNG5, DHX33, TULP4, ASPHD1, ATF7IP

Decreased expression (119):
ZNF207, RFX1, FBXO6, TMEM140, CPSF6, ZNF41, FOXP2, MMP21, THAP10, IKZF3, SMIM1, DEPDC7, TRAF1, CHID1, GABRG2, ZFX, CA5B, RNF19B, CRYGB, SLC9C2, SFTPD, TRDN, LOC122539214, PRRT1B, TNFSF4,
IL2RB, MUSK, ASPG, POLR2J2, SPDYE6, ARHGDIG, PARP3, SYT15B, PRDM7, CYP2A13, NXPH4, KCNJ9, REP15, TMEM190, FKBP6, GDNF, SPI1, NLRP1, KLK14, GP1BB, AGBL4, ADAM29, ZNF396, HPD, RANBP3L,
CD101, PCDHA11, CENPM, SUGP2, LYPD6B, NDUFA7, NKAIN3, TMEM200C, CFAP210, NCOA3, HAPLN4, UNC5CL, ACMSD, C5orf47, LTB4R, ADGRE5, PRSS3, AKR1C1, FAM171A1, TAGLN3, ITGB4, DCAF1, NALCN, KRTDAP, INTS1,
SVEP1, TCEAL1, GPT2, SDAD1, MTRR, RAD50, PDZRN3, CRKL, RBM23, CEP290, GLYR1, PPM1B, GIT2, DOCK1, CDC40, GIPC2, RNASEH2A, ZBTB21, CC2D1A, PCDHGA6, SLC31A2, XKR9, PAQR8, UBR5, VIPR1,
MRPL3, MTAP, HGH1, REEP5, ADAMTS2, MYBL1, RNF4, LRRC20, DHCR24, ADAMTS12, ARL4C, LOC102723564, CORO1A, WDR76, HDLBP, HEATR1, CHM, TM6SF2, ZFP3
